Gene set: motexafin gadolinium (4 h) DB05428 human GSE2189 sample 3125
Species: Homo sapiens
Database: Enrichr library Drug Perturbations from GEO
Study: GSE2189
Set type: genes differentially expressed after treatment with a drug or compound
Resource: http://www.ncbi.nlm.nih.gov/geo/

Up-regulated or higher (298):
IGFBP3, DERL2, PEX2, SERPINB6, SARAF, DSG2, SETD1B, SEC61G, MT1X, TMED9, MORF4L1, RPL9, VDAC2, PTGES3, RAC1, STRAP, ZNF146, CEACAM6, LASP1, COX6C, MYG1, SAT1, ATP5MG, PTP4A2, MSN,
TPM2, POMP, H2AZ1, GNG10, FBXO46, TNFRSF1A, LOC728825, JUP, RPS27L, ASB13, HMOX1, C11orf58, ETFA, CFL1, RUSC1, NUAK2, PFN2, CLU, TMEM50A, NARS1, FTH1, ARL2, LDHA, YWHAB, MST1R,
ISOC1, FAF1, NQO1, LOC100505584, SAE1, PSMA1, HNRNPC, TMSB4X, HSD17B7, PSME1, EIF4A2, UBA2, EIF3L, SPCS2P4, PRDX4, DDIT4, CS, UQCRH, ALDH1A1, NET1, NDRG1, RSL24D1, CYP26B1, MYL12B, COX7A2,
ATP1B3, TUBA1A, NAP1L1, RPN2, DEK, XKR8, NME1-NME2, TMEM258, GDI1, SEC31B, TCEAL9, HNRNPA1, PLSCR4, RPS25, PARK7, TRMT5, ZPR1, PGAM1, LGR4, RDH11, STYXL1, CERS2, PDLIM1, WBP2, YWHAQ,
ATP5F1E, AVPI1, C1QBP, NFE2L2, TM9SF2, AKR1B1, CD63, CYCS, HEBP2, MT1E, SOD1, ATP5PF, PHC1, ARL8B, RPS9, RPS20, EMP3, TSC22D1, NACA, MT1G, ANXA2, MT1F, GOLGA8H, DSP, GOLPH3,
NDUFS6, GCLM, S100A11, SYNGR2, RPL7, MT1H, TXN, PON2, RPL37, SPCS1, PABPC3, CLUHP3, TMX2, AKAP12, MLPH, SEC11A, CYB5B, RND3, NBPF10, PERP, GNG5, DDX42, MATR3, NDUFA1, CHORDC1,
ANKRD27, MYO1C, LAP3, DBNDD2, CTCF, MRPS33, PPP1R3C, ACTR10, C5orf15, EIF3D, MTCH1, RPLP1, RAP1B, POLD4, TMA7, EIF4G2, HMGB1, NUP43, AKR1B10, NUTF2, PSMG2, SLC16A4, HSPH1, ATP5ME, GABARAP,
ANXA2P2, ZBTB5, KCMF1, TM4SF1, GSDME, CP, FHL2, PPIA, VAPA, NUCLEOLIN, RPL30, DPM1, SPINT2, SLC30A1, RPS7, HOXC6, TUBA1B, ERH, B2M, MT1HL1, GMPR2, CXCL2, MMP7, SP3, HSPA1A,
LGALS3, PPA1, SPATA20, SHLD2, PFN1, PLK2, HSPE1, DHRS3, LAPTM4B, VBP1, WDR45B, RPL23, NDUFB4, EEF1D, PSMA6, EEF1A1P9, MMD, MALL, COPZ1, TPI1, NDUFV1, RHOA, REPIN1, LGALS1, RLIM,
HSD17B11, CRTAP, MORF4, CD24, MIR1244-3, H3P6, GNG11, COX7B, SNRPB2, KRT10, SSR4, YTHDF2, HSP90AA1, CAPN2, IL1R1, NPM1, GLO1, NHERF1, TOMM34, TRIB1, ATP6V1F, QPCT, MGRN1, RPL22, UBE2E1,
MORF4L2, PTMAP5, HIF1A, PLS3, AHR, GOLGA3, TASOR2, HK1, FAM32A, ACTG1, BZW1, ADAM9, SLC38A2, TMEM14B, DSTN, EIF3E, HNRNPA1P10, DNAJC12, SRP9, CNBP, XRCC5, RPL11, CSRP1, FTO, SUMO2,
HNRNPK, P2RX4, SERINC1, HLTF, ADIPOR1, ANKRA2, NTS, UGDH, AKR1A1, PCNP, MLF2, MIR21, ZMYND11, MT2A, NDUFC1, TAGLN2, TPBG, RBM47, RPS3A, ATP5MC3, DNAJA1, TMEM147, CSDE1

Down-regulated or lower (302):
MDH1 JADE1 RNF167 RPL37A RPS23 TMEM214 TGFBI PAPPA CD151 MUC5AC KRT18 RPL36 CD9 SLC41A3 LCN2 RPL3 FXYD5 ATF4 STT3A SLC7A11 ALDOA ADPGK FGL1 ATOX1 ACP2
RPL15 HSD17B10 GPX2 PLPP2 LTBP3 DLD TFRC ANKRD11 NEK9 CHCHD2 TOR3A NDUFA13 POLR2J2 CANT1 RIC8B NFKBIA RPL41 ETFB FTL S100A10 PPP4C GPX4 ECI1 UQCR10 FBL
GANAB RNF141 NSA2 RPS6 GAA COX6A1 PUF60 SLC7A5 TRIB3 TUFM AKR1C1 PSMC4 S100A6 HSPB1 AATF ATIC PEMT RPS17 RPS12 LDHB CSNK2B NOMO2 METRN UBA52 VTN
RPL7A RPL39 EIF4EBP1 CEBPB POLR2G TMEM230 RPL31 CTDNEP1 AHCY RPL10 EIF3H RBX1 RPL24 CDC123 MAN2C1 UBA1 SEC61A1 IMPDH2 MRPL12 TRMT112 TRAPPC6A MXRA7 CCT4 PSMD3 WDR18
WDR13 CALM2 MIF IGFBP4 CFD EEF1A1 TMED3 TUBA1C PKM RPS15A WDR6 TGIF1 TLCD3A COX6B1 MARCKSL1 YBX1 FTH1P5 ZBED1 TUBB MARS1 RXYLT1 FAU NEDD8 TNS3 RPL10A
RPS14 NDUFA7 RPL4 STIP1 RAB13 EEF2 H3-3B GARS1 TAX1BP3 RPL34 RPS11 RPSA UXT EEF1B2 UBXN2B PMM1 RPS21 RPS24 BCL3 SCNM1 RPL36A CDKN1A UQCRFS1 CIB1 CCNL2
RPL18 SSR2 PRR13 TARS1 RHOB RPL8 NUPR1 IMP3 MGST2 RAB1B RPL23A EEF1G RPS28 PACSIN2 DDX41 TBC1D3H MOSPD3 DKK1 AARS1 NEK11 PLAAT3 RPS15 CFAP298 RRS1 SPAG7
RPL13A MKNK2 HIGD2A APIP CFH RBMX CCNI TSKU MYL6B ATP6V0C MYO18A RPL32 EIF2S3 LBR CLPP UQCRQ CHAC1 EIF1 COX7A2L GAPDH POLR1D RPS19 ANTKMT EIF4B RPS3
FANCG ABCC2 TOMM7 RPL12 PRMT1 MAP7D1 UBE2S ARSL GLB1 RPL19 PON3 PSAT1 CSNK2A2 IGBP1 RPS16 EIF3CL RPL13AP6 VPS51 RPS5 SNRPB MAT2A GSTK1 TMSB10 IER2 RPS29
RPS2 ZNF580 ACTB GDF15 CYC1 S100P TKT UCHL1 CST3 BAMBI SARS1 IDH1 PCBP1 HSP90AB1 PKD1P1 ZNRD2 RPL6 KIAA0513 NDUFA3 TPD52L2 RPLP0 RPS4X FCGBP GLOD4 PSMC1
NME4 ITPA TCEA1 RPS18 NOP53 RPL35 AKR1C3 PGD RPLP2 APMAP NOL9 PLD3 RPL28 RPL13 H1-0 ALDH2 MTUS1 CRIP1 SF3B2 TRIM16 MARCHF5 RPS13 CDK4 ALDH3A1 SNRPD2
AP2M1 SLC12A2 RPL27A PRPF8 G6PD LSM7 SUMO4 SLC25A6 CSNK1D SLC25A5 DAP RPL18AP3 AKR1C2 KRT81 RPL29 UTP14A DDX21 TALDO1 VIM STX8 RNF187 SLC3A2 SLC25A3 RPL38 TPT1
STARD7 GPI
